clofazimine
Homo sapiens, DSigDB

Evidence: expression signature from Connectivity Map microarrays

Up in HL60 cells (1):
LINC00273

Down in MCF7 cells (1):
- TXNIP (thioredoxin interacting protein)

Up in MCF7 cells (1):
SLC7A11

Down in PC3 cells (2):
TXNIP, ATXN7L3B

Up in PC3 cells (10):
CCNG2, CRELD1, DDIT3, DDIT4, DNAJB9, HERPUD1, HSPA5, SDF2L1, SLC33A1, ZNF165
